# Lactotensin

Organism: Homo sapiens
Source: Enrichr library LINCS L1000 Chem Pert Consensus Sigs
Set type: genes differentially expressed after treatment with a drug or compound
Resource: https://maayanlab.cloud/sigcom-lincs/#/Download

Up-regulated or higher (241):
NRN1, CHN2, IL1RN, LMO4, NCK2, NEK3, KRT17, SLC6A14, GNAI1, SIGMAR1, DRC9, POLR2K, MAFB, CHL1, SCAND1, IRS1, SMPDL3A, HSPH1, SLC2A3, CLCA4, FSCN1, XPO7, ZNF395, SLC4A4, CCL19,
KLF5, NDN, ALDH1A3, DLGAP5, CCK, PRDX4, FTSJ1, ITGB3BP, DDX3X, SERPINA3, DSG3, GCH1, SYNGR3, RBM34, SPRR1B, ATG3, SERP1, ADIRF, TMPRSS4, F3, GK, SELENOP, PSMC6, MDFIC, HMG20B,
BCAS1, HIC2, ITIH5, MRPL57, NDUFB5, SV2B, LPAR1, PKP1, MRTFB, ATP6V1G1, CASK, SCRG1, EIF1AX, KRT14, HP, MRPL34, TCIM, SATB2, CPNE1, CKS2, NFKB2, TES, L1TD1, MAOA, CYP26B1,
KLF4, MT1M, IER5, NPTX1, OPTN, CBFA2T2, RXRA, UST, ST6GAL1, ELL2, RACGAP1, PI3, FZD5, HACD3, CHST2, KRT6B, F5, SPRR3, KRT6A, HDGFL3, STAM, PRKCD, CTSE, PLBD1, GLUL,
SDC2, PLXNA1, SERPINB3, MT1G, CD83, GAD1, NMU, NUDT11, DUOX2, ID1, CAMKK2, MMD, EFEMP1, ATP2B1, COPS7A, FGF13, TOP2A, SERPINB5, HCCS, TNFAIP2, LYPD3, RBP4, ENO2, SOD2, IGFBP2,
CXADR, PPBP, PTGS2, LEFTY1, ERBB2, HSD11B2, AKR1C1, CCL20, CDC14B, CHN1, UAP1, S100A9, CADM1, CAPN2, RELB, FST, FABP5, CCL2, LITAF, DNAJA3, TWF1, GPX2, ID3, APOO, CYCS,
HK2, MYO1B, APOA2, TSPAN13, IL32, CDKN1B, IL6, AQP3, SNAI2, NIF3L1, TFCP2L1, SLC25A6, DLG1, PTPRZ1, KLHDC2, HPRT1, SLC17A7, PGLS, FKBP1B, SPRR1A, ICAM3, GLDC, FABP4, FASTKD5, PUDP,
SECTM1, PPOX, TMT1A, BMP2, MFHAS1, MT1X, ZMYM2, CD59, MECOM, ADM, FEZ1, PIP5K1B, GPRC5A, EFHD2, PSCA, KRAS, PLPPR4, TYMP, ERGIC3, RAPGEF2, PLLP, DGKA, MAGEA3, TRIM29, CDK14,
CST3, GAP43, ABL1, NFKBIB, SEPHS1, VPS28, CTSK, MT1E, AHSG, RIN2, CP, SCNN1B, HLF, IVL, HOPX, GDPD3, SLC1A1, MYCN, MYH10, PLK1, SLC11A1, SPP1, AKR1C2, CDC20, TNC,
BASP1, RDX, SLC20A1, SNX10, UBE2E3, FERMT1, LAMC1, PLPPR1, FTH1, IVNS1ABP, TF, FGFR3, SHROOM2, ZIC1, TSPAN6, MUC4

Down-regulated or lower (246):
ACSM3, ADGRE5, AGT, AIF1, AKR7A2, AKR7A3, ALDH1A2, ALOX5AP, AMIGO2, ANGPT2, AR, ARHGAP29, ARHGDIB, ASCL1, ASPH, AXL, AZGP1, AZU1, BGN, BIN1, BOP1, BPI, BSPRY, BTG1, CA3,
CAP1, CCL5, CCN1, CD8A, CD93, CDC42EP3, CDH5, CEACAM8, CELSR1, CHD7, CKM, CLC, CLDN3, CLDN4, CLEC11A, COL18A1, COL3A1, CORO1A, CPA3, CPSF1, CRK, CSRP3, CST7, CTSG, CTSZ,
CUX1, CX3CR1, CXCL12, CYC1, DACH1, DCN, DEPP1, DHCR7, DIXDC1, DLK1, DNMT1, DPYSL3, DST, DYNC1H1, E2F2, EAF2, ECHDC2, EEF1A2, EEF1D, ELANE, ELF3, ENPEP, ENPP4, EPCAM, EPS8L1,
ERG, ESR1, FAH, FAM50A, FAR2, FBLN5, FHOD1, FLT1, FLT3, FMO1, FTO, GALNT7, GFI1, GIMAP4, GPR65, GRB14, GREB1, GRIA2, GUCY1A1, HBS1L, HEBP1, HLA-DQA1, HOOK2, HS3ST1, ICAM2,
IFI44L, INHBA, INSR, IRAK1, ITGA4, ITGAE, ITGAM, KCNN2, KLF6, KLHL41, KLK5, KRT15, KRT18, KRT19, L3MBTL1, LAIR1, LAMP5, LAPTM5, LAT2, LGALS1, LILRA2, LRRC17, LTF, LY86, LYZ,
MACF1, MAP3K5, MAP7, MAPKAPK2, MATN2, MGP, MLPH, MMP7, MPO, MRPL33, MS4A3, MS4A6A, MTA1, MXRA7, MYB, MYBPC2, MYH2, MYH9, MZB1, NCAM1, NID1, NKG7, NUBPL, OLFM4, OXTR,
P2RX5, PCBD1, PCP4, PDIA6, PDLIM3, PDLIM5, PDZK1, PDZK1IP1, PELI2, PLAAT1, PLAGL1, PLK2, PLN, PLXDC1, PLXND1, PPP2R3C, PRG2, PRKDC, PRKX, PRL, PRTN3, PTGER2, PTGIS, PTP4A3, PTPRE,
PUF60, QPCT, RAB40B, RASA4, RASSF2, RCAN1, RGS5, RHOB, RNASE2, RNASE3, RPS6KA2, RUVBL1, SAMSN1, SCGB1D2, SCGB2A1, SCGB2A2, SCRIB, SFRP4, SIRT3, SLC12A2, SLC25A37, SLC2A5, SLC39A4, SLC46A3, SLC47A1,
SLC7A5, SMYD3, SORL1, SOX4, SOX9, SPARC, SPINT2, SPOCK1, SRGN, SRPK3, SRPX, STAR, STK26, STUB1, SVIL, SYT1, TACSTD2, TARP, TENM1, TFPI2, TIAM1, TIE1, TM4SF1, TMEM158, TMPRSS3,
TNIK, TNNI1, TNNT1, TNPO1, TOMM34, TOR1A, TPM2, TTC39A, TYMS, TYROBP, U2AF1, UBB, UCHL1, VCAM1, VNN1, VWF, WASHC4, WT1, ZBTB18, ZNF551, ZSCAN31
